Set: BRD-K10882151_BO2 (inhibits RAD51)_A673_6.0_h_40.0_um
Species: Homo sapiens
Database: Harmonizome dataset LINCS L1000 CMAP Signatures of Differentially Expressed Genes for Small Molecules
Set type: small molecule perturbation
Association: gene-small molecule associations by differential expression of gene following small molecule perturbation
Measurement: gene expression by L1000 assay

Increased expression (55):
1060P11.3, ALDH1A3, ANPEP, ANXA5, AQP9, ARHGEF18, ATP6V0E2, BHLHE40, BIN1, CD14, CLMN, CTSH, CYP1B1, DDIT4, DKK1, DNAJB1, DNAJB2, EFEMP1, F3, FOSL1, FUCA1, GCLM, GLUL, HBEGF, HMGCR,
HMOX1, HPSE, HSPA1A, HSPA6, HSPH1, IDI1, IGHMBP2, INSIG1, KCNMA1, LPAR2, MAGEA12, MME, P4HA2, PIH1D1, PIR, PRSS3, RAB20, SERPINA1, SH3TC1, SLC35E3, SLC35F2, SLC7A7, SMCO4, SPINK1, TMEM97,
TYMP, VEGFA, WSB1, XPNPEP1, ZBTB18

Decreased expression (60):
ITM2A, ZW10, FZD7, TGM2, CD24, LPL, CLIC4, NNMT, TRIM22, TNFRSF11B, GREM1, AREG, HEY1, VGLL4, IER3, IDO1, YWHAE, SLC39A8, XIST, CXCR4, CYTL1, FABP5, SESN1, SPEN, AUTS2,
GPC4, CSGALNACT1, PODXL, SOX2, CYTIP, KRT7, VSNL1, AZGP1, MAP7, ANOS1, SOX9, MAP3K5, NTS, TNC, PLCB1, DPH2, STOM, ID4, SCGB2A2, AMIGO2, LXN, DPYSL3, ITGA6, TXNDC9, CSRP1,
RAB31, CBLB, SATB2, ANXA1, CRABP1, DEPTOR, FABP4, CCNE2, SERPINE2, BTBD3
